Gene set: LJP007 HEPG2 24H-cabozantinib-10
Species: Homo sapiens
Database: Enrichr library LINCS L1000 Chem Pert
Set type: genes differentially expressed after treatment with a drug or compound
Resource: https://clue.io/

Up-regulated or higher (38):
- ALCAM (activated leukocyte cell adhesion molecule)
- APOD (apolipoprotein D)
- ASNS (asparagine synthetase (glutamine-hydrolyzing))
- CFD (complement factor D)
- CTSD (cathepsin D)
- CYP51A1 (cytochrome P450 family 51 subfamily A member 1)
- DNAJC12 (DnaJ heat shock protein family (Hsp40) member C12)
- DUSP1 (dual specificity phosphatase 1)
- ERBB3 (erb-b2 receptor tyrosine kinase 3)
- FADS1 (fatty acid desaturase 1)
- FDFT1 (farnesyl-diphosphate farnesyltransferase 1)
- GPNMB (glycoprotein nmb)
- GSN (gelsolin)
- IFRD1 (interferon related developmental regulator 1)
- ISG15 (ISG15 ubiquitin like modifier)
- KLF6 (KLF transcription factor 6)
- KYNU (kynureninase)
- LEPROT (leptin receptor overlapping transcript)
- MARCKS (myristoylated alanine rich protein kinase C substrate)
- MTHFD2 (methylenetetrahydrofolate dehydrogenase (NADP+ dependent) 2, methenyltetrahydrofolate cyclohydrolase)
- MX1 (MX dynamin like GTPase 1)
- MX2 (MX dynamin like GTPase 2)
- NR1H2 (nuclear receptor subfamily 1 group H member 2)
- NR3C1 (nuclear receptor subfamily 3 group C member 1)
- NUPR1 (nuclear protein 1, transcriptional regulator)
- OXTR (oxytocin receptor)
- PCK2 (phosphoenolpyruvate carboxykinase 2, mitochondrial)
- PHGDH (phosphoglycerate dehydrogenase)
- PHYH (phytanoyl-CoA 2-hydroxylase)
- PLAT (plasminogen activator, tissue type)
- PRSS21 (serine protease 21)
- PSPH (phosphoserine phosphatase)
- SLC7A11 (solute carrier family 7 member 11)
- SQSTM1 (sequestosome 1)
- SVIL (supervillin)
- TM9SF3 (transmembrane 9 superfamily member 3)
- TNFSF10 (TNF superfamily member 10)
- VGLL4 (vestigial like family member 4)

Down-regulated or lower (34):
- RCC1 (regulator of chromosome condensation 1)
- ARPC5L (actin related protein 2/3 complex subunit 5 like)
- TMEM158 (transmembrane protein 158)
- HLA-DQB1 (major histocompatibility complex, class II, DQ beta 1)
- BZW2 (basic leucine zipper and W2 domains 2)
- LTF (lactotransferrin)
- CDKN3 (cyclin dependent kinase inhibitor 3)
- FABP5 (fatty acid binding protein 5)
- SERPINB5 (serpin family B member 5)
- PDAP1 (PDGFA associated protein 1)
- RAD23B (RAD23 nucleotide excision repair protein B)
- IGHM (immunoglobulin heavy constant mu)
- SCEL (sciellin)
- CST7 (cystatin F)
- CXCL13 (C-X-C motif chemokine ligand 13)
- POLE2 (DNA polymerase epsilon 2, accessory subunit)
- COL1A2 (collagen type I alpha 2 chain)
- S100A9 (S100 calcium binding protein A9)
- SPRR1B (small proline rich protein 1B)
- C1orf116 (chromosome 1 open reading frame 116)
- LDHB (lactate dehydrogenase B)
- S100A8 (S100 calcium binding protein A8)
- TYMS (thymidylate synthetase)
- TSPAN13 (tetraspanin 13)
- TRBC1 (T cell receptor beta constant 1)
- ACTR2 (actin related protein 2)
- CCNA2 (cyclin A2)
- NEAT1 (nuclear paraspeckle assembly transcript 1)
- CA12 (carbonic anhydrase 12)
- HOPX (HOP homeobox)
- EFEMP1 (EGF-like fibulin extracellular matrix protein 1)
- HLA-DQA1 (major histocompatibility complex, class II, DQ alpha 1)
- GPI (glucose-6-phosphate isomerase)
- TPBG (trophoblast glycoprotein)
